Gene set: systemic lupus erythematosus DOID-9074 human GSE55447 sample 1075
Species: Homo sapiens
Database: Enrichr library Disease Perturbations from GEO
Study: GSE55447
Set type: genes differentially expressed in disease samples or models against controls
Resource: http://www.ncbi.nlm.nih.gov/geo/

Up-regulated or higher (267):
TRIP6, FNDC3A, SNX4, KLHL6, SIRPG, SYTL5, SLC38A7, TAMM41, COMMD9, MYB, SULT6B1, ARHGEF19, FAM81B, CDH8, SNRNP48, KCNIP3, SNX19, EPHA1, MMRN1, KGD4, PLK3, SNRPD3, ZNF823, IFT74, AKAP13,
MED13L, ALDH5A1, ZNF30, KCNJ2, THUMPD3, RAB29, OR7C2, SNORD83B, METTL22, LRRC37A, TUBGCP5, SAP18, ARF2P, SLCO4A1, ZNF512B, EPSTI1, ASB13, NKX3-1, ATXN7L2, HDDC3, MAIP1, RPP14, PSENEN, PFDN1, PWP1,
NSRP1, PANK3, CEP41, FAM184A, ELOA, GUCY2F, ENDOV, SPATS2L, RIPK4, RIMS3, NAPEPLD, BCL2L12, SNORA5B, KIF5B, AGPS, DZIP1L, NAP1L3, ARL14EPL, SLC4A11, TMEM223, SYS1, HSF2, ACTR8, DDX17, CLIP4,
RAD21, GSK3B, PAK1, RPRM, TM7SF2, FABP2, LYPD3, SMARCA5, ZFPM1, TLK1, SNORD3C, POC1B, SOCS2, NUFIP2, METTL16, TMEM14A, TRMT61A, SNN, C8orf82, TMEM263, LOC100132352, LYRM4, GPHRB, TCEANC2, TIPARP,
CCDC144NL, MTHFD2, SLC7A9, PBDC1, THRAP3, NOP14, CTPS1, NUDT2, SLC1A4, CRYM, ME2, FOXJ1, GBA1, KIF6, NEIL2, NSDHL, TOR1B, FNDC4, C14orf93, IFNAR1, SOX12, SLX4IP, OAZ2, TMEM237, TIGD5,
GRIK5, JAM3, MCUR1, DUBR, SNTB2, CNOT9, SMCO4, IFI44L, SIRT1, ROBO3, EPHB4, MRPL19, SERPINE2, BNIPL, ZZZ3, TFPT, METTL25, NBL1, SNORD125, DNAJA2, IPO11, OPN1SW, DSPP, DHX33, RPF2,
CASC15, ORMDL3, METAP1D, CARMIL2, PDE12, HSPH1, TMX1, ZNF562, EIF2B3, RUVBL2, PYGB, GPATCH3, BBX, CFHR5, MED15, ACO1, CSPP1, RIGI, BEST4, CD248, STX17, TMED1, PRTFDC1, ECPAS, RNH1,
RTN4IP1, OSGEPL1, MRPL28, ZW10, PAPSS2, TYW3, PGM3, IRAK4, CCDC66, PDE9A, DPEP3, ZNHIT6, SNUPN, CNOT7, MRPS35, PHB1, SDHAF3, SNAP29, SH3GL1, FBXL20, HRAS, LOC101928150, RPL28, LXN, TAF5,
MRPL40, CES4A, VTRNA1-2, SLC17A8, SH2D1B, WDSUB1, FAR1, SP4, MRPL15, MYL5, MB21D2, COX10, ABCA1, GCSAML, GRHPR, MT2A, EXOC5, SAP30BP, MPP1, C17orf67, PNO1, RTL10, ZUP1, SMNDC1, FAM86C2P,
MYH6, RRP15, ZNF239, SCCPDH, IDUA, RNF138, RIPK2, AQP3, BICD2, YPEL4, SLC45A1, TEX30, CLPP, HSDL1, SAXO1, SPATA20, NARS2, CYB5D1, ZNF593, IFI44, U2SURP, SLC25A43, TTC5, SPON1, APTX,
COG4, LRRN3, PHF19, POLR1C, PIGT, LRRC3, PRPS1, HOOK2, ARV1, HEXIM1, CA4, ITPKC, MRPL50, ESCO1, IRF2BPL, SLC25A17, PRRT3

Down-regulated or lower (333):
ABHD14A, ABHD17C, ABT1, ACTA2, ADAM23, ADGRG1, ADRB2, AEBP2, AGO4, AGPAT4-IT1, ALMS1, ALPK2, AMBRA1, ANKDD1A, APAF1, APCS, ARHGAP10, ARHGAP19, ARID5B, ARL1, ARNT, ASCL2, ATG7, ATP8A1, BCOR,
BECN1, BPNT1, C10orf88, C11orf68, C1orf21, C2orf15, CA6, CABP4, CANT1, CATSPER2P1, CCDC146, CCDC85B, CCL4L1, CCL8, CD244, CD320, CDCA5, CDCA8, CDHR3, CDK12, CDK5, CEP44, CFTR, CHST2, CIDEB,
CLCF1, CLEC5A, CLOCK, CNTNAP5, COBLL1, COLGALT2, COMMD1, COX5B, COX6B1, CSF1R, CSTF3, CTNNA1, CYBRD1, CYGB, DLG5, DLGAP1-AS1, DRD5, DSCC1, DTX3L, DUSP14, DUSP8, DUT, EEF1AKMT1, EEF2K, EFCAB3,
EFEMP2, EFL1, EGR2, EIF2B2, ELAPOR2, ELAVL4, EME1, ENPP4, ENTPD1, EREG, F12, FABP5P3, FAM149B1, FAM215A, FAM53B, FARS2, FBXL13, FCN1, FGL2, FLJ41941, FRY, FSTL4, FZD3, GABRB1, GALNT1,
GBE1, GFI1, GGCT, GLB1L, GLCCI1, GLYR1, GMPS, GNLY, GNRH1, GOLGA1, GOLGA5, GPNMB, GPR18, GPT2, GRM2, GSTT2, GUSBP5, H2AZ2, HBB, HERC2, HLA-DPB1, HMX2, HNRNPF, HP1BP3, HSPA5,
HTT, HUWE1, IAPP, IFI30, IL13RA1, IL18R1, IMPA1, INAVA, INPP1, INPP5E, IRX3, ITGAM, ITPR1, ITPR2, KATNAL1, KBTBD8, KIAA1328, KIR2DL1, KIR3DS1, KLK2, KLRC2, KLRD1, KNCN, KRT73, KRTCAP3,
KYNU, LACC1, LDAH, LGALS4, LHFPL2, LINC00294, LINC00382, LIPT1, LIX1L, LMAN2L, LOC100240735, LOC401127, LOC727924, LPIN3, LRRC28, LRRC57, LRWD1, MACROH2A2, MAD2L2, MAML3, MAN2A2, MAPK6, MC1R, MCTS1, MED20,
MEF2C, MFN2, MMP25, MMP9, MRPL1, MRPL52, MTERF3, MTF1, MTMR9, MYBL1, MYOM2, NACC2, NADK2, NCALD, NDUFA12, NEFH, NEK3, NLGN1, NLRP2, NME8, NPAS3, NPHP3, NPLOC4, NR2E3, OIP5-AS1,
OR2A25, OR52N2, OR7G2, OSBPL5, OTULIN, P2RX7, PABIR2, PAQR4, PARS2, PART1, PCDHA9, PCMTD2, PDGFD, PDLIM1, PFN4, PIEZO2, PIGB, PIP4P1, PLEKHA3, PLEKHG3, PLEKHO2, PLK4, POGLUT3, POLQ, POU6F2-AS1,
PPP1R12A, PPP4R3B, PROK2, PRSS23, PSTPIP2, PTCHD1, PTGER2, PTPN1, PTPRM, PUS7, PXN, RAB11FIP5, RAD54L, RALGAPB, RAP1GAP2, RAP2A, RAP2C-AS1, RCAN2, RDX, RFWD3, RGL1, RGS17, RHOB, RNF111, RNF170,
RNF186, RPAP1, RRM2, RSPH3, RTCA, RUBCN, RYBP, S100A14, S1PR5, SAMD10, SCARNA9L, SCRN1, SDCBP, SELPLG, SEMA4F, SERPINE1, SGCE, SHPK, SHTN1, SLAMF7, SLC25A36, SLC35B4, SLC49A4, SLC6A10P, SLC9D1,
SMIM7, SNORA13, SNORA24, SNORD22, SNORD57, SOS2, SP8, SPACA6, SRRM5, SRXN1, SSR3, STARD3NL, STX18, SVEP1, TAF12, TANC2, TBCK, TDRD6, TENM3, TERF2, TGFBI, TIMM10, TMEM248, TMEM39B, TMEM40,
TMEM44, TOP1P2, TPCN2, TRPC1, TTC39B, TUBB2B, TXNRD1, TYROBP, UBE2D2, UBXN2B, UCA1, UGDH, URB1, URB2, USP47, VCAN, VIPR2, VPS18, WDR26, WDR73, WEE1, YAE1, ZC3H12A, ZDHHC18, ZNF143,
ZNF18, ZNF234, ZNF329, ZNF461, ZNF532, ZNF592, ZNF614, ZNF696
